BRD-K97764662_PD-173074_HS578T_3_h_0.04_um
Homo sapiens, Harmonizome dataset LINCS L1000 CMAP Signatures of Differentially Expressed Genes for Small Molecules

Set type: small molecule perturbation
Association: gene-small molecule associations by differential expression of gene following small molecule perturbation
Measurement: gene expression by L1000 assay

Increased expression (18):
1060P11.3, ZNF91, TNFSF4, COL11A1, XAF1, PLXNC1, GREM1, ADD3, KRT81, SAMSN1, RGS1, DACT1, PRKCQ, GAS1, ITM2C, DHRS2, CXCL12, GATM

Decreased expression (66):
- ADH1B (alcohol dehydrogenase 1B (class I), beta polypeptide)
- ADRB2 (adrenoceptor beta 2)
- ALDH1A1 (aldehyde dehydrogenase 1 family member A1)
- APOD (apolipoprotein D)
- ARHGAP29 (Rho GTPase activating protein 29)
- ARHGDIB (Rho GDP dissociation inhibitor beta)
- AUTS2 (activator of transcription and developmental regulator AUTS2)
- CDH3 (cadherin 3)
- CEACAM5 (CEA cell adhesion molecule 5)
- CEACAM6 (CEA cell adhesion molecule 6)
- CHN1 (chimerin 1)
- CLEC3B (C-type lectin domain family 3 member B)
- COL1A2 (collagen type I alpha 2 chain)
- DCLK1 (doublecortin like kinase 1)
- DEGS1 (delta 4-desaturase, sphingolipid 1)
- DKK3 (dickkopf Wnt signaling pathway inhibitor 3)
- DPYSL3 (dihydropyrimidinase like 3)
- DUSP1 (dual specificity phosphatase 1)
- DUSP6 (dual specificity phosphatase 6)
- EGR2 (early growth response 2)
- EMP1 (epithelial membrane protein 1)
- EREG (epiregulin)
- FEZ2 (fasciculation and elongation protein zeta 2)
- FOSL1 (FOS like 1, AP-1 transcription factor subunit)
- FRZB (frizzled related protein)
- GAGE3
- GPM6A (glycoprotein M6A)
- HOPX (HOP homeobox)
- HOXB7 (homeobox B7)
- IGFBP2 (insulin like growth factor binding protein 2)
- JUN (Jun proto-oncogene, AP-1 transcription factor subunit)
- LAMC2 (laminin subunit gamma 2)
- LEPR (leptin receptor)
- LHFPL6 (LHFPL tetraspan subfamily member 6)
- LMO3 (LIM domain only 3)
- MALL (mal, T cell differentiation protein like)
- MET (MET proto-oncogene, receptor tyrosine kinase)
- MGP (matrix Gla protein)
- MMP7 (matrix metallopeptidase 7)
- MPZL2 (myelin protein zero like 2)
- MYO1B (myosin IB)
- NES (nestin)
- NPTX2 (neuronal pentraxin 2)
- NRN1 (neuritin 1)
- NT5E (5'-nucleotidase ecto)
- PCLO (piccolo presynaptic cytomatrix protein)
- PDLIM2 (PDZ and LIM domain 2)
- PECAM1 (platelet and endothelial cell adhesion molecule 1)
- PHLDA1 (pleckstrin homology like domain family A member 1)
- PRAME (PRAME nuclear receptor transcriptional regulator)
- PRKCH (protein kinase C eta)
- RGCC (regulator of cell cycle)
- RTN1 (reticulon 1)
- SERPINB2 (serpin family B member 2)
- SNAP25 (synaptosome associated protein 25)
- SORBS2 (sorbin and SH3 domain containing 2)
- SORBS3 (sorbin and SH3 domain containing 3)
- SOX9 (SRY-box transcription factor 9)
- STC1 (stanniocalcin 1)
- SYT1 (synaptotagmin 1)
- TCF4 (transcription factor 4)
- TM4SF1 (transmembrane 4 L six family member 1)
- TSPAN1 (tetraspanin 1)
- TSPAN7 (tetraspanin 7)
- TSPAN8 (tetraspanin 8)
- WASF1 (WASP family member 1)
